Set: 6hr tunicamycin
Species: Rattus norvegicus
Database: Enrichr library TG GATES 2020
Set type: genes differentially expressed in rat or human cells and tissues after a compound
Resource: https://toxico.nibiohn.go.jp/english/

Genes (64):
Ankrd33b Ankrd37 Arrdc3 Baiap2l1 Cav2 Chmp4c Creg1 Ctdspl Cxcl13 Cxcl14 Ddit3 Dixdc1 Eri2 Fbxo30 Fgr Fkbp5 Fntb Foxh1 Gadl1 Gdf15 Ggct Gnat1 Herpud1 Jchain Kif16b
Klf11 Klrg1 LOC100912167 Lpin1 Lysmd2 Mturn N4bp2l1 Ncald Nfyb Nr1d1 Nr1i3 Pde4b Pgpep1 Pkdcc Prps2 Psma7 Rhobtb1 Rtn4 Sgf29 Sh3bp5 Slc25a32 Slc27a5 Spring1 Stambpl1 Synpo
Tgm1 Tle1 Tnfaip2 Tnfrsf21 Tom1l2 Tsku Ubash3a Usp2 Xcl1 Xiap Zfp207 Zfp354a Zfp618 Zfp800
